Organism: Homo sapiens
Source: Harmonizome dataset NIBR DRUG-seq U2OS MoA Box Gene Expression Profiles
Set type: drug perturbation
Association: gene-drug perturbation associations by differential expression of gene following drug perturbation
Measurement: gene expression by RNA-seq

Increased expression (30):
UBC, RPS29, RPS21, RPL35, NDUFA9, RPL31, RPLP2, ATOX1, RPS15, RPL38, TMEM109, ATP5F1E, COX6B1, UQCR10, UQCR11, PRDX5, ELOB, PSMC3, TMSB10, RPL18, C19orf33, VPS28, RSL24D1, ECH1, RPL37,
RPS9, ROMO1, ANXA1, RPS17, COX5B

Decreased expression (35):
RPL11 RPS14 RXYLT1 NFKBIA LRRC37B TARDBP PPDPF MYL6 SF3B6 RBPJ TOR1B RNF11 ZSCAN29 ALDH9A1 HRNR CMTM3 DAND5 BRF2 C1orf216 ZNF740 CDC20 SPG21 CERS6 IFNGR1 RNASE1
STYXL1 UBAP2 DCAF7 GFM2 CDKN3 SAV1 KIF5B CDC42BPA PMEPA1 WTAP

Set: BA-44-SG89_0.01uM
Dose=0.01uM, {4-[4-(6-Isopropoxypyridin-3-yl)-5-(4-trifluoromethoxyphenyl)-oxazol-2-ylmethoxy]-2-methylphenoxy}acetic Acid targeting PPARA, PPARD (Novartis, 11678481)
Link: https://pubchem.ncbi.nlm.nih.gov/compound/11678481
